Organism: Homo sapiens
Source: Enrichr library LINCS L1000 Chem Pert Consensus Sigs
Set type: genes differentially expressed after treatment with a drug or compound
Resource: https://maayanlab.cloud/sigcom-lincs/#/Download

Up-regulated or higher (246):
ABHD11, ABHD4, ACAA1, ADGRL2, ADM, ADRB2, AEBP1, AGTPBP1, AK4, AKR1B10, AKR1C3, ANXA3, AP1M2, APOC1, ARMCX2, ARPP19, ASCL1, ASL, ATF3, ATP6V1B2, ATP6V1C1, BAG2, BARD1, BCL7B, BHLHE40,
BMP2, CA2, CADM1, CAPG, CASP10, CAV1, CD55, CDH1, CDKN1C, CGA, CHCHD3, CHEK1, CHI3L1, CHI3L2, CHIC2, CITED2, CLDN3, CLDN4, CLEC2B, CLIC3, COL10A1, CORO1C, COX7A1, CRYAB, CSTB,
CTSK, CTSV, CX3CR1, CXCL10, CXCL14, CXCL8, CYP1B1, DDIT3, DDR2, DHCR7, DLC1, DNAJB2, DUSP5, EBP, EGFR, EGR1, ENC1, ENPP1, ERBB4, ETS1, ETS2, EVI2A, FAP, FGFR1, FHL2,
FLNB, FN1, FOLR1, FOSL1, FOSL2, FOXJ3, FOXO3, FST, GAB2, GABPB1, GCH1, GEM, GLS, GPC3, GPM6B, GPNMB, GPRC5A, GSTM3, GSTO1, HBEGF, HDAC9, HERPUD1, HK2, HMG20B, HMOX1,
HOMER1, HOPX, HSPA4L, HSPA6, HSPA8, HSPB8, ID1, IFI30, IGF2BP3, IGHMBP2, IKBKE, IL1RN, INHBA, INSIG1, ISLR, ITM2A, ITPR3, JARID2, JCHAIN, KCNJ15, KLF6, KLHL21, KLHL24, KLHL7, KLK10,
KLK11, KRT16, KRT17, LCP1, LGALSL, LIF, LMO4, LRRFIP2, MAP4K4, MEIS2, MFAP2, MFAP4, MFHAS1, MFSD12, MGP, MOXD1, MYBL2, MYH10, NAV2, NAV3, NBL1, NFIL3, NKX3-1, NMB, NPC1,
NQO1, NR4A1, NREP, OSBPL10, P2RX5, PAK1, PALLD, PCLAF, PDGFRL, PDLIM5, PFN2, PGC, PHLDA1, PHLDA3, PITX1, PLAAT4, PLAU, PLIN2, PLK2, PPIF, PRDX2, PSMD11, PTGS2, PTHLH, RAB32,
RALB, RBPMS, RELB, RGS1, RGS16, RGS2, RGS20, RGS4, RHOB, RIPK2, RIT1, RLF, RPL26, RPL36, RPS5, RYBP, SCG5, SCUBE2, SELENOW, SERPINA1, SERPINB2, SERPINB7, SERPINE1, SERPINE2, SETD5,
SFRP1, SFRP4, SFTPB, SGCB, SLC24A3, SLC2A1, SLC2A3, SLIT2, SMAD7, SMAP1, SNAP29, SOAT1, SOX4, SOX9, SPAG9, SPHK1, SPTLC2, SQSTM1, ST6GALNAC5, STK17A, STK26, STX1A, SULT1C2, TACSTD2, TALDO1,
TFF3, THBS2, THBS4, TICAM1, TIMM9, TJP2, TLK2, TM4SF1, TNFAIP3, TNNC1, TPD52L1, TREM1, TRIP10, TTC39A, TUBB2A, TXNRD1, UPP1, VEGFC, VTCN1, WSB1, XBP1

Down-regulated or lower (245):
AASDHPPT, ABCB1, ABCC3, ACOT9, ACP6, ACSL5, ADAMDEC1, ADGRG2, ADGRL4, ADH1C, ADIRF, ADO, AGTR1, AHR, AKAP7, AKAP8, ALDH5A1, ALDOB, AMACR, ANPEP, ANXA4, APOLD1, AQP3, ARB2A, ASB13,
ASPH, ASS1, ATMIN, ATXN7L3B, B4GAT1, BLCAP, BNIP3L, BRINP3, C1RL, CANT1, CASD1, CASP2, CBR4, CD200, CD58, CEP68, CFAP20, CFH, CHGB, CHL1, CIRBP, CKAP4, CLCA1, COG7, COL3A1,
CSNK1A1, CST3, CTSO, CYFIP1, DDIT4, DDX17, DDX3X, DEFB1, DERA, DPY19L1, DRC9, EDN3, EFCAB14, EFHC1, EHD3, EIF2S3, EIF5, ELOVL6, EMP3, EMX2, ENTPD4, ERAP1, FABP1, FABP6, FAM3C,
FANCL, FBXO28, FBXO9, FCGBP, FOXO4, FUBP1, FUCA1, GATM, GLCE, GNG11, GNS, GOLT1B, GRAMD1C, GRB10, GRB7, GSDMB, HDAC2, HMGB3, HOXA5, HOXB7, HOXC6, HPGD, HSD11B2, HSPA1A, IFI27,
IFI6, IFITM2, IFNGR1, IFT20, IFT27, IFT38, IL27RA, JADE2, KIF20A, KMO, LEPROTL1, LONP2, LY75, LZTFL1, MAGEA3, MAGEA6, MAP3K5, MAT2A, MBNL2, MDFIC, MGAT1, MGAT2, MKKS, MMRN1, MRFAP1L1,
MUC2, MYO5C, NACC2, NBR1, NDN, NEK9, NETO2, NNMT, NPDC1, NPTX2, NT5E, OGT, OPN3, ORAI3, OSBPL3, P4HTM, PAPSS2, PBLD, PCCA, PCGF2, PCK1, PCMTD2, PDCD4, PDGFD, PDIA3,
PLCB1, PLPPR1, PNMA1, PON2, PPOX, PPP2R5C, PRDX4, PRKCA, PRUNE2, PSMB8, PTPRE, PYROXD1, QPCT, RAB13, RAB22A, RANBP6, RASSF2, RBKS, RBM8A, RCAN1, RCN1, RESF1, RNF130, RXYLT1, SAMM50,
SAXO6, SERPINB6, SERPINB9, SGPL1, SH3YL1, SHQ1, SIRPA, SLC1A1, SLC22A5, SLC26A2, SLC2A10, SLC35A5, SLC35E2B, SLC38A1, SLC38A10, SLC38A2, SLC38A4, SLC47A1, SLC9D1, SMARCD2, SMPDL3A, SNX1, SORBS1, SORL1, SOX11,
SPAG6, SPATA20, SPINK1, SRSF6, SSR3, ST6GAL1, STK32B, SYNRG, TAPBP, TARBP1, TARDBP, TBC1D4, TCTA, TDO2, TFEC, THY1, TM2D1, TM2D3, TM9SF3, TMEM168, TMEM243, TMX4, TOR1A, TOR1B, TP53I3,
TPBG, TPPP3, TRAPPC3, TRIM14, TRIM2, TRMT1L, TSEN2, TST, TUBA1A, TUBGCP3, TXLNA, TXNIP, UBE2G2, UFM1, UNC119B, YPEL5, ZG16, ZNF302, ZNF652, ZNF83

Gene list: Pyocyanin
